Set: CRCGN017_MCF10A.WT.HP_24H:N13
Species: Homo sapiens
Database: Harmonizome dataset Carcinogenome Chemical Perturbation Carcinogenicity Signatures
Description: phenacetin 98.44 um perturbation at 24 h in MCF10A.WT.HP (Carcinogenome)
Set type: small molecule perturbation
Association: gene-small molecule perturbation associations by differential expression of gene following small molecule perturbation
Measurement: gene expression by L1000 assay

Increased expression (93):
- MAMLD1 (mastermind like domain containing 1)
- GPER1 (G protein-coupled estrogen receptor 1)
- WIF1 (Wnt inhibitory factor 1)
- ARID5B (AT-rich interaction domain 5B)
- WASF3 (WASP family member 3)
- TLR4 (toll like receptor 4)
- LOC122526780 (uncharacterized LOC122526780)
- FCHO1 (FCH and mu domain containing endocytic adaptor 1)
- IL13 (interleukin 13)
- CTNND2 (catenin delta 2)
- LRRN3 (leucine rich repeat neuronal 3)
- MACF1 (microtubule actin crosslinking factor 1)
- NFATC3 (nuclear factor of activated T cells 3)
- IL5 (interleukin 5)
- TRPV6 (transient receptor potential cation channel subfamily V member 6)
- GARRE1 (granule associated Rac and RHOG effector 1)
- PLPPR1 (phospholipid phosphatase related 1)
- FOXL2 (forkhead box L2)
- SLC6A12 (solute carrier family 6 member 12)
- KCNIP1 (potassium voltage-gated channel interacting protein 1)
- EVX1 (even-skipped homeobox 1)
- PHACTR4 (phosphatase and actin regulator 4)
- SLN (sarcolipin)
- MAOB (monoamine oxidase B)
- TRAPPC6A (trafficking protein particle complex subunit 6A)
- ISOC1 (isochorismatase domain containing 1)
- MYH3 (myosin heavy chain 3)
- NAP1L3 (nucleosome assembly protein 1 like 3)
- ACTA1 (actin alpha 1, skeletal muscle)
- CEBPD (CCAAT enhancer binding protein delta)
- CCL3L3 (C-C motif chemokine ligand 3 like 3)
- ATP1B2 (ATPase Na+/K+ transporting subunit beta 2)
- TMEM120B (transmembrane protein 120B)
- STAU2 (staufen double-stranded RNA binding protein 2)
- CUEDC1 (CUE domain containing 1)
- DYNC2LI1 (dynein cytoplasmic 2 light intermediate chain 1)
- IL17RB (interleukin 17 receptor B)
- DPP4 (dipeptidyl peptidase 4)
- KCND2 (potassium voltage-gated channel subfamily D member 2)
- PPP1R9A (protein phosphatase 1 regulatory subunit 9A)
- GFAP (glial fibrillary acidic protein)
- MYBPH (myosin binding protein H)
- TAF2 (TATA-box binding protein associated factor 2)
- ZIC1 (Zic family zinc finger 1)
- SOBP (sine oculis binding protein homolog)
- AKAP8L (A-kinase anchoring protein 8 like)
- CCDC71 (coiled-coil domain containing 71)
- VRTN (vertebrae development associated)
- GRIA3 (glutamate ionotropic receptor AMPA type subunit 3)
- SORCS3 (sortilin related VPS10 domain containing receptor 3)
- BAMBI (BMP and activin membrane bound inhibitor)
- RASL11B (RAS like family 11 member B)
- AMHR2 (anti-Mullerian hormone receptor type 2)
- SLC25A13 (solute carrier family 25 member 13)
- TTYH1 (tweety family member 1)
- POLH (DNA polymerase eta)
- DPF1 (double PHD fingers 1)
- AGO2 (argonaute RISC catalytic component 2)
- SUGP2 (SURP and G-patch domain containing 2)
- SCRG1 (stimulator of chondrogenesis 1)
- CA10 (carbonic anhydrase 10 (inactive))
- APOE (apolipoprotein E)
- SLC1A6 (solute carrier family 1 member 6)
- MTM1 (myotubularin 1)
- DPP6 (dipeptidyl peptidase like 6)
- TET3 (tet methylcytosine dioxygenase 3)
- SLC1A3 (solute carrier family 1 member 3)
- MDN1 (midasin AAA ATPase 1)
- SLC4A3 (solute carrier family 4 member 3)
- GPR19 (G protein-coupled receptor 19)
- KLHDC8A (kelch domain containing 8A)
- SLC34A2 (solute carrier family 34 member 2)
- HLA-DMB (major histocompatibility complex, class II, DM beta)
- DOK5 (docking protein 5)
- PCDHGA8 (protocadherin gamma subfamily A, 8)
- ZNRF2 (zinc and ring finger 2)
- DNAJC24 (DnaJ heat shock protein family (Hsp40) member C24)
- MYH8 (myosin heavy chain 8)
- COX6A2 (cytochrome c oxidase subunit 6A2)
- MYOT (myotilin)
- TNFSF14 (TNF superfamily member 14)
- TERT (telomerase reverse transcriptase)
- RRAS2 (RAS related 2)
- GPM6A (glycoprotein M6A)
- PCDHB12 (protocadherin beta 12)
- NCAN (neurocan)
- UNC13A (unc-13 homolog A)
- ZNF671 (zinc finger protein 671)
- NOL9 (nucleolar protein 9)
- PODXL (podocalyxin like)
- NNAT (neuronatin)
- OMG (oligodendrocyte myelin glycoprotein)
- HERC2 (HECT and RLD domain containing E3 ubiquitin protein ligase 2)

Decreased expression (48):
IARS2, TM9SF3, HACD3, YME1L1, CD81, KRT14, STXBP2, COG4, SNX7, MSMO1, ATP6V0B, RXYLT1, PPP2R5E, PLEK2, CCT5, MTPAP, ALDH1A3, MT2A, DCTD, RAB11A, TUBA4A, SLIT2, SEPTIN10, NGRN, ABCF3,
PTER, ZWILCH, PPCDC, RNPEP, GFPT1, PFN1, CARMIL1, PRPF18, CRTAP, PSMG1, UAP1, SHC1, CLPX, TENT5C, RNF187, TMED3, CD46, KIF5B, CTNND1, S100A3, IDI1, RAB13, NRN1
